Organism: Homo sapiens
Source: Enrichr library LINCS L1000 Chem Pert
Set type: genes differentially expressed after treatment with a drug or compound
Resource: https://clue.io/

Up-regulated or higher (115):
CALU DTNA ZNF329 BMP3 KIF17 NOX1 DDIT4 CCHCR1 TCF12 LAMB4 PIGF LIG3 HSPA1L SLC26A1 NPAS1 IFT122 CNPPD1 P2RY14 NRXN2 CCN2 AFF1 DNAJC6 ATP2B1 OGT ATP2B3
CDH6 ENTPD4 PNOC ASB4 EIF3B TRAM2 NOP14-AS1 HS3ST1 CARD8 MAP4K5 PVR ANKRD26 SESN1 IGFBP1 HEBP1 BNIP3L RBCK1 TPI1 TAF6 KIF18B DYRK2 PPFIBP2 HNRNPA3 DPYSL4 KCNJ12
HADHA CDC14A NR0B1 AAGAB NRP1 PTGDR UBE2C NOS3 APOE BHMT2 IDH3A PREPL TCF3 OAS1 OGFOD2 MAPRE3 CASC3 ITM2B OPRM1 RTN3 CD4 SND1-IT1 NOS2 C6orf62 ARSD
CAPZA2 HLF NRF1 P2RY2 FBXO38 EPHX2 RREB1 ZKSCAN4 TMT1A FAM53B NOX4 NPM1 PPIA WASHC3 ART3 EDEM3 PRKG1 RASA3 HBS1L L1CAM TM4SF1 BTF3P11 HAVCR1 MYO1F CD44
PDE4DIP DYRK1B HUS1 NPAS2 HUNK CDK16 HLTF NUBP2 ITCH NEU2 PPP1CA HNRNPL NOSIP DIPK2B DDB2

Down-regulated or lower (99):
- ZC2HC1C (zinc finger C2HC-type containing 1C)
- KIF2C (kinesin family member 2C)
- DENR (density regulated re-initiation and release factor)
- EPHA3 (EPH receptor A3)
- SOX11 (SRY-box transcription factor 11)
- CAPNS1 (calpain small subunit 1)
- NPRL2 (NPR2 like, GATOR1 complex subunit)
- EP300 (EP300 lysine acetyltransferase)
- AKIRIN2-AS1
- MYRF (myelin regulatory factor)
- IL1B (interleukin 1 beta)
- FGF18 (fibroblast growth factor 18)
- COG7 (component of oligomeric golgi complex 7)
- DNASE2 (deoxyribonuclease 2, lysosomal)
- CAMKK2 (calcium/calmodulin dependent protein kinase kinase 2)
- HCN2 (hyperpolarization activated cyclic nucleotide gated potassium and sodium channel 2)
- ELAVL1 (ELAV like RNA binding protein 1)
- ACHE (acetylcholinesterase (Yt blood group))
- DEGS1 (delta 4-desaturase, sphingolipid 1)
- AKR1A1 (aldo-keto reductase family 1 member A1)
- KAT6A (lysine acetyltransferase 6A)
- ATP5MJ (ATP synthase membrane subunit j)
- TSPAN6 (tetraspanin 6)
- LRP10 (LDL receptor related protein 10)
- EID1 (EP300 interacting inhibitor of differentiation 1)
- AMZ2 (archaelysin family metallopeptidase 2)
- ACSBG2 (acyl-CoA synthetase bubblegum family member 2)
- ASB1 (ankyrin repeat and SOCS box containing 1)
- AMT (aminomethyltransferase)
- EHD1 (EH domain containing 1)
- GABRR2 (gamma-aminobutyric acid type A receptor subunit rho2)
- CD81 (CD81 molecule)
- RITA1 (RBPJ interacting and tubulin associated 1)
- EXOSC4 (exosome component 4)
- HTATSF1 (HIV-1 Tat specific factor 1)
- ANKRD10 (ankyrin repeat domain 10)
- COMMD4 (COMM domain containing 4)
- CREB1 (cAMP responsive element binding protein 1)
- ERAP1 (endoplasmic reticulum aminopeptidase 1)
- CALM1 (calmodulin 1)
- AQP1 (aquaporin 1 (Colton blood group))
- PRKAR1B (protein kinase cAMP-dependent type I regulatory subunit beta)
- GFI1B (growth factor independent 1B transcriptional repressor)
- EIF2B3 (eukaryotic translation initiation factor 2B subunit gamma)
- CLN3 (CLN3 lysosomal/endosomal transmembrane protein, battenin)
- CEP85 (centrosomal protein 85)
- ARMC8 (armadillo repeat containing 8)
- COPS8 (COP9 signalosome subunit 8)
- PPARG (peroxisome proliferator activated receptor gamma)
- TMCO1 (transmembrane and coiled-coil domains 1)
- ESRRA (estrogen related receptor alpha)
- ABCC8 (ATP binding cassette subfamily C member 8)
- GNPDA1 (glucosamine-6-phosphate deaminase 1)
- ANKRD12 (ankyrin repeat domain 12)
- NUP62 (nucleoporin 62)
- DAXX (death domain associated protein)
- GPX1 (glutathione peroxidase 1)
- FAM50A (family with sequence similarity 50 member A)
- GGCX (gamma-glutamyl carboxylase)
- AGL (amylo-alpha-1,6-glucosidase and 4-alpha-glucanotransferase)
- R3HDM4 (R3H domain containing 4)
- ABCC6 (ATP binding cassette subfamily C member 6)
- FOXF1 (forkhead box F1)
- AGK (acylglycerol kinase)
- CAPRIN1 (cell cycle associated protein 1)
- ADAM28 (ADAM metallopeptidase domain 28)
- ERLIN1 (ER lipid raft associated 1)
- HNRNPH2 (heterogeneous nuclear ribonucleoprotein H2)
- ATP6V1C1 (ATPase H+ transporting V1 subunit C1)
- LAGE3 (L antigen family member 3)
- FRAT2 (FRAT regulator of Wnt signaling pathway 2)
- CYP17A1 (cytochrome P450 family 17 subfamily A member 1)
- PGM1 (phosphoglucomutase 1)
- ADM (adrenomedullin)
- CLCC1 (chloride channel CLIC like 1)
- STAT5B (signal transducer and activator of transcription 5B)
- CHRNG (cholinergic receptor nicotinic gamma subunit)
- BHMT (betaine--homocysteine S-methyltransferase)
- LYRM9 (LYR motif containing 9)
- RAC2 (Rac family small GTPase 2)
- GPER1 (G protein-coupled estrogen receptor 1)
- OXCT1 (3-oxoacid CoA-transferase 1)
- IL4R (interleukin 4 receptor)
- CGGBP1 (CGG triplet repeat binding protein 1)
- TFDP1 (transcription factor Dp-1)
- AKT2 (AKT serine/threonine kinase 2)
- ARHGEF40 (Rho guanine nucleotide exchange factor 40)
- CYP2D6 (cytochrome P450 family 2 subfamily D member 6 (gene/pseudogene))
- STMN1 (stathmin 1)
- GPATCH3 (G-patch domain containing 3)
- FOXD2 (forkhead box D2)
- CLN8 (CLN8 transmembrane ER and ERGIC protein)
- ATG12 (autophagy related 12)
- SYNGR3 (synaptogyrin 3)
- EGR1 (early growth response 1)
- FDFT1 (farnesyl-diphosphate farnesyltransferase 1)
- ATP2C1 (ATPase secretory pathway Ca2+ transporting 1)
- AURKB (aurora kinase B)
- CALB2 (calbindin 2)

Set: CPC012 A549 6H-t542500-10.0
